BRD-K35638681_-666_A375_6.0_h_10.0_um
Homo sapiens, Harmonizome dataset LINCS L1000 CMAP Signatures of Differentially Expressed Genes for Small Molecules

Set type: small molecule perturbation
Association: gene-small molecule associations by differential expression of gene following small molecule perturbation
Measurement: gene expression by L1000 assay

Increased expression (45):
A2M, ADGRE5, ADH1B, AKR1C1, AKR1C2, AKR1C3, ALB, ARG2, ARNT2, CA2, CD24, CD96, CEMIP2, CMAHP, CRABP2, CTNND1, DEPP1, EPAS1, ERBB3, EXT1, FHL1, GLRX, H1-2, HLA-DQA1, ID1,
IER3, IL32, KRT23, MVP, NIT1, NNMT, PDE8B, PEG10, PLK1, PLPP1, POSTN, RAD21, SCGB2A1, SPRED2, SULT1A1, TNNT1, TSPAN13, XIST, YWHAE, ZFP36

Decreased expression (30):
- 1060P11.3
- AK4 (adenylate kinase 4)
- AKAP8 (A-kinase anchoring protein 8)
- ATF5 (activating transcription factor 5)
- CCND1 (cyclin D1)
- CDC25A (cell division cycle 25A)
- CXCL5 (C-X-C motif chemokine ligand 5)
- CXCL8 (C-X-C motif chemokine ligand 8)
- DAPK1 (death associated protein kinase 1)
- DNAJA1 (DnaJ heat shock protein family (Hsp40) member A1)
- DNAJB1 (DnaJ heat shock protein family (Hsp40) member B1)
- EGFR (epidermal growth factor receptor)
- ENC1 (ectodermal-neural cortex 1)
- GADD45B (growth arrest and DNA damage inducible beta)
- HMGCS1 (3-hydroxy-3-methylglutaryl-CoA synthase 1)
- HS3ST1 (heparan sulfate-glucosamine 3-sulfotransferase 1)
- HSPA1A (heat shock protein family A (Hsp70) member 1A)
- HSPH1 (heat shock protein family H (Hsp110) member 1)
- LCN2 (lipocalin 2)
- LTF (lactotransferrin)
- MMP12 (matrix metallopeptidase 12)
- MRPS2 (mitochondrial ribosomal protein S2)
- MUC5B (mucin 5B, oligomeric mucus/gel-forming)
- NIP7 (nucleolar pre-rRNA processing protein NIP7)
- PTX3 (pentraxin 3)
- SPRY2 (sprouty RTK signaling antagonist 2)
- SRRM2 (serine/arginine repetitive matrix 2)
- SRSF7 (serine and arginine rich splicing factor 7)
- TCN1 (transcobalamin 1)
- ZBTB18 (zinc finger and BTB domain containing 18)
